Gene list: Homovanillic-Acid
Species: Homo sapiens
Database: Enrichr library LINCS L1000 Chem Pert Consensus Sigs
Set type: genes differentially expressed after treatment with a drug or compound
Resource: https://maayanlab.cloud/sigcom-lincs/#/Download

Up-regulated or higher (246):
ABCA3 ABLIM1 ABLIM3 ACAA2 ACSL1 ACSL4 ADAM9 AGAP1 ALB ALDH2 ALOX15B ALOX5AP AMOTL2 AMPD3 ANXA3 AOC1 APMAP ARAP3 AREG ARG1 ARHGDIB ARMCX2 ASAP2 ASS1 ATF3
ATP6V1D BEX3 BHMT2 BST2 C3 C4BPA CA12 CAV1 CCDC68 CCR2 CD163 CD40 CDA CDC34 CDV3 CHAC1 CHCHD3 CHI3L1 CHKA CIT CITED1 CLEC3B CLGN CLTA COL18A1
CPA4 CPS1 CRCT1 CRTAC1 CST6 CTSE CTSH CUL1 CXCL14 CXCL2 CYP4B1 DAAM1 DAPK1 DDAH1 DEGS1 DEPP1 DSC1 DSG1 DSTN DUSP5 DVL1 E2F2 EIF2AK1 ENTPD1 EPB41L4B
EPHB2 EZR FABP4 FASN FBP1 FCER1A FGG FGL1 FIS1 FKBP11 FLG FLNC FSD1 FST FTH1 GAL GC GEM GGCT GPR20 GPRC5A GPX3 GSDME HABP2 HAND1
HBEGF HMG20B HMGCS2 HMOX1 HOPX HTATIP2 IFI27 IFI44L IGF2BP3 IGFBP1 IL32 ISG15 ITPRID2 JCHAIN KCNK3 KCTD12 KLHL21 KLK11 KLK5 KLK7 KRT1 KRT17 KRT7 L1CAM LAMA3
LAMB3 LAP3 LCP1 LGALS4 LIF LIMA1 LIMCH1 LPCAT1 LPL LY96 MALL ME2 MET MFAP4 MGLL MICU2 MLPH MOSPD1 MREG MRPS16 MRPS2 MX1 MZB1 NAV2 NDUFA10
NEDD4L NES NPLOC4 NRG1 NSG1 NVL NXN OLFML2A OPN3 OPRPN OSBPL3 PAEP PCSK2 PDGFA PDLIM4 PDZD2 PEG10 PFKM PGC PLAAT3 PLBD1 PLEKHM1 PLK2 PMM2 POU2AF1
PPL PRKCH PSAP PTHLH PUDP RAB33A RASA1 RBP1 RBPMS RFK RFTN1 RGS2 RGS3 RHOB RNASE1 RRBP1 RXRA SCG5 SCGB1D2 SCGB2A1 SCGB2A2 SDC1 SEC14L1 SEC24C SFTPB
SLC12A7 SLC26A3 SLC38A1 SLC5A6 SLC7A5 SLPI SLURP1 SMCO4 SMYD3 SNX11 SPINK1 SRD5A1 SSX1 STAP1 STUB1 SULT1C2 SYNGR2 TAX1BP3 TBC1D8 TESC TFF3 TM4SF4 TMEM176A TMEM176B TMPRSS3
TNFRSF12A TNFRSF17 TOR4A TPCN1 TPST2 TRAPPC3 TSC22D1 TTC39A TTR TUBA4A TUBB2A UGT2B4 VDAC1 VSIG4 WDR7 WNK1 WWC3 ZBTB18 ZFHX4 ZNF185 ZSWIM8

Down-regulated or lower (246):
LEF1, TPD52L1, MSX1, SPOCK1, VSNL1, LAIR1, PLLP, ANXA1, SLC27A2, HEY1, JAG1, TRIM38, GNE, MACF1, BANF1, HACD2, COL15A1, ARL6IP1, MAMLD1, EMX2, MYO5C, CASP2, MEF2C, MICALL1, HMGB2,
CALB1, TARP, HLA-B, FAM171A1, ARHGAP32, C1QTNF3, MAP7, ANGPT1, STATH, MT1F, JADE2, GPSM2, PRKCB, AOPEP, CSGALNACT1, PIK3IP1, TGIF1, IGFBP5, PTBP3, COL2A1, FGFR3, TPBG, FNDC3B, SNX10, EAPP,
PHLDA1, GLDC, GOLT1B, APOBEC3B, ID4, TERF2, KLF2, RASGRP1, SRC, MSMB, HOXA10, CCK, MEIS1, HLA-DQA1, SLC2A10, ABCC1, AZU1, KRAS, CNTRL, IRF1, CES1, ADGRE5, SLC26A2, RUBCNL, ETNPPL,
RIPOR2, ZBED8, HSPE1, CEMIP, RPN2, AEBP1, RAMP3, PDE4B, ASPH, R3HDM4, PIK3C2B, CPD, NPY, SLC15A2, ITGAV, NRGN, DHTKD1, LITAF, SERPINA5, TARBP1, PIK3R1, PTPRG, KRT19, CCR7, HAT1,
ELANE, S100A10, ESRP1, PCP4, GPR171, SCRG1, OIP5, SFPQ, LYZ, COQ8A, GZMB, CLDN10, DEPTOR, ADD3, HS3ST1, TRMT2B, ZSCAN18, COG7, DYNC1I1, HNRNPL, PNISR, EIF5A, ZNF512B, TF, GAD1,
NUSAP1, CFD, MOXD1, TMEM50B, AQP3, TNC, SCNN1A, COBLL1, NEBL, ID2, TBL1XR1, KLHL24, TGFBR3, SRSF3, ISG20, PRR4, CNN3, RNASET2, REV3L, NDFIP1, NFATC2IP, ADCY1, ACAT2, OAT, BAD,
DCLRE1C, NRN1, ATP8B1, NR1D2, NPIPB3, CXCR4, SMARCA2, STEAP1, SPRR3, SLC47A1, EIF5, CDC20, CDH2, SLC44A4, CNOT4, HSD17B7, PLAC8, TMSB15A, SORBS1, PPARG, SPOP, VCAN, PNO1, PRKD3, AKR1C1,
FOXC1, PPP3CA, ZBTB10, NME4, IRX5, GAS1, SERPINA3, ATP8B4, ZNF652, TCEAL2, LGALS1, ASRGL1, GLUL, SDC2, PCDH9, NCAM1, IKZF1, RCN2, GOLGA8A, POSTN, KCNJ16, CIAO3, UBFD1, SERINC5, ZHX2,
POLR3E, ITGA6, MYBL1, AKR1C3, SATB2, LSM5, EPCAM, CTNNB1, CHMP4A, CSTA, BLM, IFRD2, ALDH1A1, TPM4, ZNF721, FHL1, CEPT1, COCH, TCF7, PGAM1, COL10A1, CCL18, GRIA1, CD74, MAP3K1,
FGF13, ADAT1, G3BP1, STC1, MRS2, S100P, SELENOP, IFNGR1, TSPYL5, RNASE2, IL1R1, PTTG1, DPY19L4, ALDH5A1, RBL2, PTPRD, CRYBG1, SLC35E3, CXCL12, CST3, LEMD3
